Gene set: OTS514_NCI-H2122
Species: Homo sapiens
Database: Harmonizome dataset Tahoe Therapeutics Tahoe 100M Perturbation Atlas
Description: OTS514 perturbation in NCI-H2122 cell line (Tahoe Therapeutics)
Set type: drug perturbation
Association: gene-drug perturbation associations by differential expression of gene following drug perturbation
Measurement: gene expression by RNA-seq

Increased expression (100):
- EGFR (epidermal growth factor receptor)
- LAMA4 (laminin subunit alpha 4)
- HSP90AA1 (heat shock protein 90 alpha family class A member 1)
- WARS1 (tryptophanyl-tRNA synthetase 1)
- GPC6 (glypican 6)
- TJP1 (tight junction protein 1)
- SPAG9 (sperm associated antigen 9)
- SRPK2 (SRSF protein kinase 2)
- IGF1R (insulin like growth factor 1 receptor)
- MAGI2 (membrane associated guanylate kinase, WW and PDZ domain containing 2)
- RSAD2 (radical S-adenosyl methionine domain containing 2)
- BAIAP2L1 (BAR/IMD domain containing adaptor protein 2 like 1)
- CUL1 (cullin 1)
- PLS3 (plastin 3)
- LMO7 (LIM domain 7)
- FRMD6 (FERM domain containing 6)
- SIPA1L3 (signal induced proliferation associated 1 like 3)
- UBE2H (ubiquitin conjugating enzyme E2 H)
- LAMB3 (laminin subunit beta 3)
- SNX13 (sorting nexin 13)
- ZFAND3 (zinc finger AN1-type containing 3)
- MYO10 (myosin X)
- MMAB (metabolism of cobalamin associated B)
- CUX1 (cut like homeobox 1)
- RBPJ (recombination signal binding protein for immunoglobulin kappa J region)
- POTEF (POTE ankyrin domain family member F)
- HELZ (helicase with zinc finger)
- TAS2R14 (taste 2 receptor member 14)
- PDS5A (PDS5 cohesin associated factor A)
- ITGA2 (integrin subunit alpha 2)
- BACE2 (beta-secretase 2)
- SND1 (staphylococcal nuclease and tudor domain containing 1)
- APLP2 (amyloid beta precursor like protein 2)
- PPP6R3 (protein phosphatase 6 regulatory subunit 3)
- LAMC2 (laminin subunit gamma 2)
- SMYD3 (SET and MYND domain containing 3)
- FMNL2 (formin like 2)
- STAT3 (signal transducer and activator of transcription 3)
- PKN2 (protein kinase N2)
- RAD51B (RAD51 paralog B)
- GPATCH2L (G-patch domain containing 2 like)
- LRBA (LPS responsive beige-like anchor protein)
- ARHGAP21 (Rho GTPase activating protein 21)
- KANSL1 (KAT8 regulatory NSL complex subunit 1)
- EHBP1 (EH domain binding protein 1)
- CCNL1 (cyclin L1)
- MKLN1 (muskelin 1)
- FAM13A (family with sequence similarity 13 member A)
- YWHAZ (tyrosine 3-monooxygenase/tryptophan 5-monooxygenase activation protein zeta)
- GLS2 (glutaminase 2)
- LIMCH1 (LIM and calponin homology domains 1)
- THOC2 (THO complex subunit 2)
- ANXA2 (annexin A2)
- TNRC6B (trinucleotide repeat containing adaptor 6B)
- DST (dystonin)
- COG5 (component of oligomeric golgi complex 5)
- ZFHX3 (zinc finger homeobox 3)
- KMT2E (lysine methyltransferase 2E (inactive))
- RAB6A (RAB6A, member RAS oncogene family)
- SBF2 (SET binding factor 2)
- TCF12 (transcription factor 12)
- ANKRD28 (ankyrin repeat domain 28)
- SPTBN1 (spectrin beta, non-erythrocytic 1)
- TMEM165 (transmembrane protein 165)
- SLC5A3 (solute carrier family 5 member 3)
- NALF1 (NALCN channel auxiliary factor 1)
- TMTC2 (transmembrane O-mannosyltransferase targeting cadherins 2)
- NR3C1 (nuclear receptor subfamily 3 group C member 1)
- ANKRD12 (ankyrin repeat domain 12)
- NDRG1 (N-myc downstream regulated 1)
- MYO6 (myosin VI)
- TAX1BP1 (Tax1 binding protein 1)
- FOXO3 (forkhead box O3)
- WAC (WW domain containing adaptor with coiled-coil)
- TCF7L2 (transcription factor 7 like 2)
- JARID2 (jumonji and AT-rich interaction domain containing 2)
- RPL38 (ribosomal protein L38)
- PPFIBP1 (PPFIB scaffold protein 1)
- NFAT5 (nuclear factor of activated T cells 5)
- ZSWIM6 (zinc finger SWIM-type containing 6)
- MBOAT2 (membrane bound glycerophospholipid O-acyltransferase 2)
- FHIT (fragile histidine triad diadenosine triphosphatase)
- DDX60 (DExD/H-box helicase 60)
- SMAD3 (SMAD family member 3)
- PAFAH1B1 (platelet activating factor acetylhydrolase 1b regulatory subunit 1)
- NFE2L2 (NFE2 like bZIP transcription factor 2)
- NEDD4L (NEDD4 like E3 ubiquitin protein ligase)
- ATP11A (ATPase phospholipid transporting 11A)
- CD59 (CD59 molecule (CD59 blood group))
- SYNE2 (spectrin repeat containing nuclear envelope protein 2)
- MED13 (mediator complex subunit 13)
- H1-0 (H1.0 linker histone)
- ARHGAP5 (Rho GTPase activating protein 5)
- FCHO2 (FCH and mu domain containing endocytic adaptor 2)
- KPNB1 (karyopherin subunit beta 1)
- KDM2A (lysine demethylase 2A)
- SLMAP (sarcolemma associated protein)
- SPDYA (speedy/RINGO cell cycle regulator family member A)
- RCOR1 (REST corepressor 1)
- GNAQ (G protein subunit alpha q)

Decreased expression (100):
PDE4D, S100A9, GAPDH, EXT1, PTMA, CD55, TMSB10, FN1, ZBTB20, FTL, SEC31A, THBS1, EZR, ROBO2, SIPA1L1, JMJD1C, HSP90AB1, CLIP1, ENO1, KTN1, CCNI, GBE1, HSP90B1, CEACAM5, TRIM33,
RPLP1, RAI14, PTPN12, TM4SF1, MAP3K2, SOS1, PDIA3, SERPINA1, TSHZ2, WSB1, RPS19, BZW1, GOLGB1, VCL, RABGEF1, SERPINE1, SNX14, MAML2, ADNP, EFNA5, RPS14, RRBP1, FTH1, ABHD17C, SMG7,
NKD1, UGCG, AGAP1, UBC, ASH1L, ZEB1, ZNF638, DIDO1, PARD3, CEMIP, RPS8, ZMYND8, IGF2, ZNF292, YWHAG, PSD3, RPS12, MDM2, ERRFI1, BPTF, RPS27A, TBC1D8, N4BP2L2, PGK1, RAB10,
DSPP, CDK13, NT5C2, NPAS2, KDM1A, TBL1X, RNF145, MATR3, MED13L, LRMDA, RNF213, ARHGEF12, CDC27, HUWE1, BIRC6, HSPA5, GNB1, INPP4B, RB1CC1, TPM4, TPT1, RASA2, CYP1B1, ABCA1, FLNB
